Set: Pyridoxine (hydrochloride)_A-172
Species: Homo sapiens
Database: Harmonizome dataset Tahoe Therapeutics Tahoe 100M Perturbation Atlas
Description: Pyridoxine (hydrochloride) perturbation in A-172 cell line (Tahoe Therapeutics)
Set type: drug perturbation
Association: gene-drug perturbation associations by differential expression of gene following drug perturbation
Measurement: gene expression by RNA-seq

Increased expression (100):
- DCBLD2 (discoidin, CUB and LCCL domain containing 2)
- CD44 (CD44 molecule (IN blood group))
- NAV1 (neuron navigator 1)
- FLNA (filamin A)
- MAP1B (microtubule associated protein 1B)
- GLIS3 (GLIS family zinc finger 3)
- HIVEP3 (HIVEP zinc finger 3)
- IGFBP3 (insulin like growth factor binding protein 3)
- AKAP12 (A-kinase anchoring protein 12)
- PLOD2 (procollagen-lysine,2-oxoglutarate 5-dioxygenase 2)
- DST (dystonin)
- SPTBN1 (spectrin beta, non-erythrocytic 1)
- ITGA2 (integrin subunit alpha 2)
- CACNA2D3 (calcium voltage-gated channel auxiliary subunit alpha2delta 3)
- ASPH (aspartate beta-hydroxylase)
- VCL (vinculin)
- DOCK5 (dedicator of cytokinesis 5)
- CRIM1 (cysteine rich transmembrane BMP regulator 1)
- EIF2AK2 (eukaryotic translation initiation factor 2 alpha kinase 2)
- THBS2 (thrombospondin 2)
- NHS (NHS actin remodeling regulator)
- VEGFC (vascular endothelial growth factor C)
- FLNB (filamin B)
- SRRM2 (serine/arginine repetitive matrix 2)
- SPARC (secreted protein acidic and cysteine rich)
- PTPN14 (protein tyrosine phosphatase non-receptor type 14)
- WWTR1 (WW domain containing transcription regulator 1)
- SPTAN1 (spectrin alpha, non-erythrocytic 1)
- TFPI (tissue factor pathway inhibitor)
- LOX (lysyl oxidase)
- MB21D2 (Mab-21 domain containing 2)
- SMAD3 (SMAD family member 3)
- EHBP1 (EH domain binding protein 1)
- PPFIBP1 (PPFIB scaffold protein 1)
- MYH9 (myosin heavy chain 9)
- LAMC1 (laminin subunit gamma 1)
- UAP1 (UDP-N-acetylglucosamine pyrophosphorylase 1)
- RAI14 (retinoic acid induced 14)
- MSN (moesin)
- LHFPL6 (LHFPL tetraspan subfamily member 6)
- SP100 (SP100 nuclear body protein)
- EFNA5 (ephrin A5)
- DNMBP (dynamin binding protein)
- STAT1 (signal transducer and activator of transcription 1)
- DCLK2 (doublecortin like kinase 2)
- LAMB1 (laminin subunit beta 1)
- NT5E (5'-nucleotidase ecto)
- ITGB1 (integrin subunit beta 1)
- SVIL (supervillin)
- MPRIP (myosin phosphatase Rho interacting protein)
- RIPK1 (receptor interacting serine/threonine kinase 1)
- TPM3 (tropomyosin 3)
- ABL2 (ABL proto-oncogene 2, non-receptor tyrosine kinase)
- ANO6 (anoctamin 6)
- KCNQ5 (potassium voltage-gated channel subfamily Q member 5)
- EXT1 (exostosin glycosyltransferase 1)
- SMYD3 (SET and MYND domain containing 3)
- PLEC (plectin)
- HSP90AA1 (heat shock protein 90 alpha family class A member 1)
- LPP (LIM domain containing preferred translocation partner in lipoma)
- SON (SON DNA and RNA binding protein)
- PDLIM5 (PDZ and LIM domain 5)
- PITPNC1 (phosphatidylinositol transfer protein cytoplasmic 1)
- HSP90AB1 (heat shock protein 90 alpha family class B member 1)
- KPNA4 (karyopherin subunit alpha 4)
- MBNL1 (muscleblind like splicing regulator 1)
- FSTL1 (follistatin like 1)
- ERBIN (erbb2 interacting protein)
- OAS3 (2'-5'-oligoadenylate synthetase 3)
- SERPINB6 (serpin family B member 6)
- MKI67 (marker of proliferation Ki-67)
- SPATS2L (spermatogenesis associated serine rich 2 like)
- CDC42BPA (CDC42 binding protein kinase alpha)
- MAP4K4 (mitogen-activated protein kinase kinase kinase kinase 4)
- IGF2BP2 (insulin like growth factor 2 mRNA binding protein 2)
- ITGA6 (integrin subunit alpha 6)
- RNF213 (ring finger protein 213)
- NCKAP1 (NCK associated protein 1)
- HNRNPA2B1 (heterogeneous nuclear ribonucleoprotein A2/B1)
- PSD3 (pleckstrin and Sec7 domain containing 3)
- RNF144A (ring finger protein 144A)
- FN1 (fibronectin 1)
- CAPRIN1 (cell cycle associated protein 1)
- ITPRID2 (ITPR interacting domain containing 2)
- MYOF (myoferlin)
- IMMP2L (inner mitochondrial membrane peptidase subunit 2)
- OSMR (oncostatin M receptor)
- KIAA1549L (KIAA1549 like)
- AHNAK2 (AHNAK nucleoprotein 2)
- GFPT2 (glutamine--fructose-6-phosphate transaminase 2)
- AKAP13 (A-kinase anchoring protein 13)
- FUS (FUS DNA/RNA binding protein)
- FBXL17 (F-box and leucine rich repeat protein 17)
- TXNRD1 (thioredoxin reductase 1)
- EZR (ezrin)
- FAT1 (FAT atypical cadherin 1)
- KLF12 (KLF transcription factor 12)
- DSPP (dentin sialophosphoprotein)
- CTNNA1 (catenin alpha 1)
- NFE2L1 (NFE2 like bZIP transcription factor 1)

Decreased expression (100):
- HSPA5 (heat shock protein family A (Hsp70) member 5)
- KCNMA1 (potassium calcium-activated channel subfamily M alpha 1)
- TMSB10 (thymosin beta 10)
- DLG1 (discs large MAGUK scaffold protein 1)
- NDRG1 (N-myc downstream regulated 1)
- SLC39A11 (solute carrier family 39 member 11)
- VIM (vimentin)
- ABI3BP (ABI family member 3 binding protein)
- MSI2 (musashi RNA binding protein 2)
- S100A6 (S100 calcium binding protein A6)
- ZFP36L1 (ZFP36 like 1 zinc finger CCCH-type)
- ABCA1 (ATP binding cassette subfamily A member 1)
- HSP90B1 (heat shock protein 90 beta family member 1)
- P4HB (prolyl 4-hydroxylase subunit beta)
- MDM2 (MDM2 proto-oncogene)
- MT2A (metallothionein 2A)
- PTMA (prothymosin alpha)
- AUTS2 (activator of transcription and developmental regulator AUTS2)
- SUCNR1 (succinate receptor 1)
- PRKAG2 (protein kinase AMP-activated non-catalytic subunit gamma 2)
- NAV2 (neuron navigator 2)
- SERPINE1 (serpin family E member 1)
- CSTB (cystatin B)
- TRIO (trio Rho guanine nucleotide exchange factor)
- CD109 (CD109 molecule)
- CCND1 (cyclin D1)
- HLA-B (major histocompatibility complex, class I, B)
- SOD2 (superoxide dismutase 2)
- BHLHE40 (basic helix-loop-helix family member e40)
- SERPINE2 (serpin family E member 2)
- IRF2BP2 (interferon regulatory factor 2 binding protein 2)
- RABGEF1 (RAB guanine nucleotide exchange factor 1)
- RPS6KA2 (ribosomal protein S6 kinase A2)
- FBXL7 (F-box and leucine rich repeat protein 7)
- INSIG1 (insulin induced gene 1)
- GBE1 (1,4-alpha-glucan branching enzyme 1)
- S100A10 (S100 calcium binding protein A10)
- TAGLN2 (transgelin 2)
- SLC5A3 (solute carrier family 5 member 3)
- MRPS6 (mitochondrial ribosomal protein S6)
- LOXL2 (lysyl oxidase like 2)
- RPS24 (ribosomal protein S24)
- B2M (beta-2-microglobulin)
- GAPDH (glyceraldehyde-3-phosphate dehydrogenase)
- GARS1 (glycyl-tRNA synthetase 1)
- GFPT1 (glutamine--fructose-6-phosphate transaminase 1)
- LDHA (lactate dehydrogenase A)
- ZEB1 (zinc finger E-box binding homeobox 1)
- SLC38A1 (solute carrier family 38 member 1)
- FTH1 (ferritin heavy chain 1)
- TPT1 (tumor protein, translationally-controlled 1)
- P4HA2 (prolyl 4-hydroxylase subunit alpha 2)
- MEIS2 (Meis homeobox 2)
- CD99 (CD99 molecule (Xg blood group))
- SQSTM1 (sequestosome 1)
- TTC3 (tetratricopeptide repeat domain 3)
- MMP12 (matrix metallopeptidase 12)
- ULK1 (unc-51 like autophagy activating kinase 1)
- SLC39A14 (solute carrier family 39 member 14)
- RPL35A (ribosomal protein L35a)
- ARHGEF10 (Rho guanine nucleotide exchange factor 10)
- IARS1 (isoleucyl-tRNA synthetase 1)
- RBMS3 (RNA binding motif single stranded interacting protein 3)
- FTL (ferritin light chain)
- SEMA5A (semaphorin 5A)
- AFF3 (ALF transcription elongation factor 3)
- RND3 (Rho family GTPase 3)
- GOLGA4 (golgin A4)
- RAB1A (RAB1A, member RAS oncogene family)
- SH3BP5 (SH3 domain binding protein 5)
- FNIP1 (folliculin interacting protein 1)
- HS3ST3A1 (heparan sulfate-glucosamine 3-sulfotransferase 3A1)
- HLA-C (major histocompatibility complex, class I, C)
- RHOBTB3 (Rho related BTB domain containing 3)
- RPL34 (ribosomal protein L34)
- TIMP2 (TIMP metallopeptidase inhibitor 2)
- SEC24A (SEC24 homolog A, COPII component)
- TNS3 (tensin 3)
- ANKRD10 (ankyrin repeat domain 10)
- HSPB1 (heat shock protein family B (small) member 1)
- LIMS1 (LIM zinc finger domain containing 1)
- PDIA3 (protein disulfide isomerase family A member 3)
- ISG15 (ISG15 ubiquitin like modifier)
- CYLD (CYLD lysine 63 deubiquitinase)
- APBB2 (amyloid beta precursor protein binding family B member 2)
- KDM4B (lysine demethylase 4B)
- COL5A1 (collagen type V alpha 1 chain)
- POTEF (POTE ankyrin domain family member F)
- WSB1 (WD repeat and SOCS box containing 1)
- MMAB (metabolism of cobalamin associated B)
- RPL28 (ribosomal protein L28)
- RFX2 (regulatory factor X2)
- ACTG1 (actin gamma 1)
- SCD (stearoyl-CoA desaturase)
- CELSR1 (cadherin EGF LAG seven-pass G-type receptor 1)
- ARL6IP1 (ARL6 interacting reticulophagy regulator 1)
- GNB4 (G protein subunit beta 4)
- S100A4 (S100 calcium binding protein A4)
- IFITM1 (interferon induced transmembrane protein 1)
- ANKIB1 (ankyrin repeat and IBR domain containing 1)
